# Azithromycin (hydrate)_HEC-1-A

Organism: Homo sapiens
Source: Harmonizome dataset Tahoe Therapeutics Tahoe 100M Perturbation Atlas
Set type: drug perturbation
Association: gene-drug perturbation associations by differential expression of gene following drug perturbation
Measurement: gene expression by RNA-seq

Azithromycin (hydrate) perturbation in HEC-1-A cell line (Tahoe Therapeutics)

Increased expression (100):
- GOLGA4 (golgin A4)
- RPS12 (ribosomal protein S12)
- RPS2 (ribosomal protein S2)
- RPS8 (ribosomal protein S8)
- MT2A (metallothionein 2A)
- RPS6 (ribosomal protein S6)
- HNRNPU (heterogeneous nuclear ribonucleoprotein U)
- HSP90AB1 (heat shock protein 90 alpha family class B member 1)
- VMP1 (vacuole membrane protein 1)
- BNIP3 (BCL2 interacting protein 3)
- B2M (beta-2-microglobulin)
- MKI67 (marker of proliferation Ki-67)
- SET (SET nuclear proto-oncogene)
- H1-4 (H1.4 linker histone, cluster member)
- RPL23 (ribosomal protein L23)
- SETD5 (SET domain containing 5)
- MACROD2 (mono-ADP ribosylhydrolase 2)
- CALM2 (calmodulin 2)
- KIF5B (kinesin family member 5B)
- RPS19 (ribosomal protein S19)
- RPL11 (ribosomal protein L11)
- TMF1 (TATA element modulatory factor 1)
- SNX9 (sorting nexin 9)
- OGA (O-GlcNAcase)
- ITGA2 (integrin subunit alpha 2)
- AKAP12 (A-kinase anchoring protein 12)
- XPO1 (exportin 1)
- ANP32B (acidic nuclear phosphoprotein 32 family member B)
- OPTN (optineurin)
- PCLO (piccolo presynaptic cytomatrix protein)
- RPL21 (ribosomal protein L21)
- NPM1 (nucleophosmin 1)
- H1-2 (H1.2 linker histone, cluster member)
- BAZ1B (bromodomain adjacent to zinc finger domain 1B)
- TMA7 (translation machinery associated 7 homolog)
- TOP2A (DNA topoisomerase II alpha)
- KTN1 (kinectin 1)
- ZNF292 (zinc finger protein 292)
- RPS29 (ribosomal protein S29)
- DSG2 (desmoglein 2)
- HSP90B1 (heat shock protein 90 beta family member 1)
- WAC (WW domain containing adaptor with coiled-coil)
- RPL12 (ribosomal protein L12)
- RPLP2 (ribosomal protein lateral stalk subunit P2)
- PDE4D (phosphodiesterase 4D)
- GOLM2 (golgi membrane protein 2)
- RPS7 (ribosomal protein S7)
- TMTC2 (transmembrane O-mannosyltransferase targeting cadherins 2)
- MIS18BP1 (MIS18 binding protein 1)
- RPS3 (ribosomal protein S3)
- EIF5B (eukaryotic translation initiation factor 5B)
- TPR (translocated promoter region, nuclear basket protein)
- PNN (pinin, desmosome associated protein)
- BBS9 (Bardet-Biedl syndrome 9)
- RPL26 (ribosomal protein L26)
- RPL17-C18orf32 (RPL17-C18orf32 readthrough)
- RBM5 (RNA binding motif protein 5)
- NUCKS1 (nuclear casein kinase and cyclin dependent kinase substrate 1)
- HLTF (helicase like transcription factor)
- CIP2A (cellular inhibitor of PP2A)
- VEZT (vezatin, adherens junctions transmembrane protein)
- RPL36 (ribosomal protein L36)
- PRRC2C (proline rich coiled-coil 2C)
- RPL28 (ribosomal protein L28)
- RPL18 (ribosomal protein L18)
- RARS1 (arginyl-tRNA synthetase 1)
- XRN1 (5'-3' exoribonuclease 1)
- REST (RE1 silencing transcription factor)
- PRPF40A (pre-mRNA processing factor 40A)
- RPL35 (ribosomal protein L35)
- SRSF4 (serine and arginine rich splicing factor 4)
- NPEPPS (aminopeptidase puromycin sensitive)
- NFE2L1 (NFE2 like bZIP transcription factor 1)
- HNRNPR (heterogeneous nuclear ribonucleoprotein R)
- STRN3 (striatin 3)
- CTNNA1 (catenin alpha 1)
- KIAA1328 (KIAA1328)
- DCBLD2 (discoidin, CUB and LCCL domain containing 2)
- RNF145 (ring finger protein 145)
- ARID4B (AT-rich interaction domain 4B)
- CEP290 (centrosomal protein 290)
- EXOC6B (exocyst complex component 6B)
- HADHA (hydroxyacyl-CoA dehydrogenase trifunctional multienzyme complex subunit alpha)
- EIF3A (eukaryotic translation initiation factor 3 subunit A)
- TPI1 (triosephosphate isomerase 1)
- PPP1R15A (protein phosphatase 1 regulatory subunit 15A)
- HNRNPM (heterogeneous nuclear ribonucleoprotein M)
- BOD1L1 (biorientation of chromosomes in cell division 1 like 1)
- RIOK3 (RIO kinase 3)
- KPNA4 (karyopherin subunit alpha 4)
- HNRNPA1 (heterogeneous nuclear ribonucleoprotein A1)
- PDIA3 (protein disulfide isomerase family A member 3)
- RPS27A (ribosomal protein S27a)
- BCL2L1 (BCL2 like 1)
- SRSF11 (serine and arginine rich splicing factor 11)
- KIF18B (kinesin family member 18B)
- SYNE2 (spectrin repeat containing nuclear envelope protein 2)
- RPS25 (ribosomal protein S25)
- SON (SON DNA and RNA binding protein)
- ROCK1 (Rho associated coiled-coil containing protein kinase 1)

Decreased expression (100):
TMSB10 UBE2E2 NDRG1 PAX8 HSPA5 ANXA2 EGFR RBMS3 FLNB AHNAK FNDC3B FLNA IGFBP3 LDHA DLC1 HNRNPA2B1 KRT7 LPP LIMCH1 CD44 ACTN4 CCND1 TMSB4X ITGB8 IARS1
HMGA1 TBL1XR1 PSD3 SIPA1L3 CREB5 APP ITPR3 MYOF RNF213 PHLDB2 PKM LAMA4 LOC112694756 ASPH SHANK2 FRAS1 ANKRD10 TBC1D22A SRGAP1 F3 DSCAML1 SVIL ZFP36L1 KRT19 ITGA3
NUFIP2 HMGA2 MAML2 INTS6 ANXA1 GNPDA1 GPR39 RUNX1 TBC1D8 TNFRSF10B RPL35A PTPRK PLEC ADAMTS9 ANKRD11 ABTB2 LAMC2 VCAN BICD1 AGAP1 PRRC2B OSBPL10 BRIP1 ARHGEF10 GLS2
TRIO DENND1A LAMC1 POTEF EGR1 FMNL2 SH3KBP1 MBNL2 ACTG1 GNB1 TNS3 FTH1 SPTBN1 WWC1 ADAM32 PCED1B LRRFIP1 ATG7 UBASH3B PDIA5 PLCB4 EMP1 CTBP2 YWHAZ HKDC1
